# LJP008 A375 24H-CTB-0.37

Organism: Homo sapiens
Source: Enrichr library LINCS L1000 Chem Pert
Set type: genes differentially expressed after treatment with a drug or compound
Resource: https://clue.io/

Up-regulated or higher (51):
YWHAZ, SVIL, NEFH, FN1, OLFM4, TGFBR2, XIST, PRPF4, FBLN1, TM9SF3, SPP1, AKR1B10, HLA-DPB1, COL4A2, GSN, MCL1, ALDH1A3, HLA-DRB1, HLA-DRA, COPA, IGFBP2, CD74, CYBRD1, EPAS1, TIMP3,
ENPP2, CCNG2, THBS1, HLA-DQA1, LAPTM4B, AKR1C1, A2M, BHLHE40, NQO1, IL6ST, NGRN, GAS1, ANPEP, PRNP, TIPARP, STAT3, MMP12, NID1, SRGN, CLIC4, HLA-DPA1, PHLDA1, CPA3, RAD23B, STC1,
VDAC1

Down-regulated or lower (31):
ADM, CDH6, CHI3L1, DDX3Y, DNMT3A, EIF1AY, FABP7, FN1, FNDC3B, GCH1, IRS2, ITGA3, KDM5D, MT1X, PAN2, PLAAT3, PRKCH, PRUNE2, RNASE2, RPS4Y1, RUFY3, S100A2, SLC6A8, SORL1, TAGLN,
TCIM, TMEM45A, TMEM47, TOX, UCHL1, VCAN
